Organism: Mus musculus
Source: Enrichr library RNAseq Automatic GEO Signatures Mouse
Set type: genes differentially expressed between conditions of a GEO RNA-seq study

Up-regulated or higher (250):
1500011B03Rik, 2510002D24Rik, 4933427D14Rik, AC152063.15, Agpat4, Agtrap, AI413582, Akt1s1, Aph1c, Apoe, Arglu1, Arhgap30, Armcx6, Arpc1a, Arrb1, Arrdc3, Atg9a, Atosb, B4galt1, Bex1, Bloc1s2, Bmerb1, C1rl, Cbfa2t3, Ccdc28b,
Ccm2, Cd1d1, Cd82, Cdkn1b, Cdkn1c, Cers4, Chchd7, Chil5, Chkb, Chst15, Cisd3, Cited2, Clcf1, Cldn5, Clstn1, Commd10, Cox4i1, Cox7a2l, Crebl2, Csnk1g2, Ctns, Cyp26b1, Cyp4b1, Cyth4, D17H6S53E,
Daglb, Dctn4, Ddah2, Ddx4, Dennd1a, Dlk1, Dok3, Dtx3l, Dus2, Ebpl, Efnb2, Egfl7, Eng, Ephx1, Eps8l1, Evi5l, Eya2, Ezh1, Fadd, Fam3c, Fam78a, Fau, Fcer1g, Flywch2, Fn3k,
Foxo1, Foxp1, Fxyd5, Fzr1, Gata2, Gem, Gfi1, Ggnbp1, Galt, Gimap5, Gm10275, Gm12918, Gm13889, Gm7536, Gm9843, Gnai2, Golga2, Gprc5b, Gpsm3, Gramd1b, Grcc10, Grip2, Gsk3a, H2-DMa, H2-T23,
H2ac19, Hdac7, Hes6, Hid1, Hoxa1, Hoxa7, Hoxa9, Hscb, Hyi, Iffo1, Igf1, Igf2, Il11ra1, Inhba, Inka1, Inpp5k, Insig1, Irf7, Itm2c, Izumo4, Kazald1, Lancl1, Ldb1, Lrrc56, Lrrc8a,
Ltb, Lysmd1, Maml2, Mrpl23-ps1, Mrps16, Psap, Mturn, Nab2, Ndnf, Ndrg2, Ndufa6, Neo1, Neurl3, Nfam1, Nicn1, Nipsnap2, Nkx2-3, Nlrp10, Nop53, Notch2, Noxa1, Otub2, Pam, Pdgfc, Pdzk1ip1,
Phpt1, Pip5k1a, Pla2g4b, Plac8, Pnkd, Pold4, Pole, Pou2f2, Ppdpf, Prmt2, Procr, Prr13, Prrc2c, Ptafr, R3hdm4, Rab4a, Rabac1, Ramp2, Rarb, Rasa4, Rbak, Rbp1, Rdh10, Resf1, Retreg3,
Rgp1, Rnf166, Rpgrip1, Rpl13a, Rpl29, Rpl36, Rplp2, Rps16, Rps23-ps1, Rps7-ps3, Rps9, Rpusd1, Rsrp1, Rtp4, Rusc1, S1pr4, Samhd1, Scpep1, Sgip1, Sgsm2, Shisa5, Siae, Slc14a1, Slc22a17, Slc26a11,
Slc29a3, Slc66a3, Slc67a1, Slc9d1, Snd1, Snrk, Snx21, Sorbs2, Spata13, Spen, Srebf1, Stim1, Sva, Sytl1, Tbc1d10c, Tbc1d17, Tbc1d20, Tceanc2, Tcf4, Tecpr1, Tfip11, Thnsl2, Thra, Tinagl1, Tmem181b-ps,
Tmem242, Tmem259, Tmem80, Tmem86a, Tmt1a, Tnfrsf18, Tns2, Tpt1, Trafd1, Trex1, Trim21, Trmt112, Ube2l6, Ulk1, Use1, Usf2, Vsig10, Wbp2, Wdr31, Ypel3, Zbtb46, Zfp212, Zfp369, Zfp467, Zmat2

Down-regulated or lower (250):
2610021A01Rik, Abce1, Abcf2, Acin1, Actl6a, Actr3, Adnp, Adrb2, Ahctf1, Akr1c13, Alms1, Apln, Appl1, Arrdc4, Atad2, Atad3a, Atf3, Atp2a2, Aurka, Aurkb, Bcl2, Bclaf3, Btbd10, Bub1, Bzw2,
C1galt1, Cand1, Canx, Caprin1, Cbfb, Ccar2, Ccdc117, Ccdc88a, Ccna2, Ccnb1, Ccnb2, Cdc23, Cdc7, Cdca5, Cdca7, Cdcp1, Cdv3, Cenpn, Chaf1a, Cip2a, Ckap2l, Cks1b, Cks2, Cnbp, Cndp2,
Cpsf3, Cse1l, Cstf2, Ctps1, Dach1, Ddost, Ddx21, Denr, Depdc1a, Dhfr, Dipk1a, Dkc1, Dnttip2, Dock5, Dsg2, Dut, Dyrk3, E2f1, Eif1a, Eif3j2, Eif5b, Entpd5, Entr1, Espl1, Ezh2,
Fam111a, Fam185a, Fignl1, Gars1, Gart, Gbp10, Gclm, Gemin5, Gfra4, Gm10053, Gm28042, Gm3468, Gm8355, Gm9797, Gmps, Gnai3, Gnl3, Gspt1, Gtf2e1, Hars2, Haspin, Hbb-bt, Hnrnpf, Hnrnpr, Hnrnpu,
Hprt1, Hsd17b12, Hsp90b1, Hspa14, Iars2, Idh3a, Ipo5, Ipo7, Ireb2, Kcns1, Kdm1b, Kif16b, Kif6, Klf10, Knop1, Kpna2, Kpna4, Lman1, Lrpprc, Lrrc59, Ltv1, Mcm3, Mcm4, Mcm5, Mcm6,
Mcm7, Mcm8, Mdn1, Memo1, Minpp1, Mki67, Mlec, Mmgt1, Morf4l2, Nasp, Ndc1, Nek2, Ngly1, Nifk, Nipsnap3b, Noc4l, Nolc1, Nsun2, Nt5dc2, Nup93, Or51ai2, Osbpl1a, P3h2, Paics, Parp1,
Patl1, Paxip1, Pbk, Pcna, Pdia3, Pdia5, Pds5a, Per2, Pes1, Pfkfb3, Phgdh, Pitrm1, Plcg2, Pole2, Polr3h, Polr3k, Pomt2, Ppat, Ppid, Ppp4r3b, Prc1, Prcc, Prps1, Psmd14, Ptger3,
Ptpn2, R3hdm1, Rab18, Ran, Ranbp1, Rap1b, Rars1, Rb1, Rbbp7, Rbbp8, Rbl1, Rbmxl1, Rhobtb3, Riox2, Rnf138, Rpa3, Rpn1, Rrm1, Scaf4, Seh1l, Serp1, Sf3b3, Shmt1, Slc16a1, Slc17a8,
Slc25a5, Spidr, Srp54a, Stt3a, Syncrip, Tacc3, Tasor2, Tbc1d15, Tcam1, Tfdp1, Thumpd3, Tipin, Tk1, Tmed7, Tmem123, Tmem68, Tmpo, Top2a, Tpx2, Trmt5, Tsc22d3, Tsr1, Ttk, Ttc27, Tuba1b,
Tubgcp2, Tyms, Ube2c, Ubxn2b, Ufsp2, Uhrf2, Usf1, Usp1, Usp39, Utp18, Vac14, Vps45, Vps50, Wee1, Xlr3b, Rad51, Ybx3, Ywhah, Zfp1009, Zfp433, Zfp458, Zfp746, Zfp930, Zfp979, Zfp984

Gene list: Nup98-Hoxa10Hd Efficiently Preserves Feeder-Free GSE118809 2
Study: GSE118809
